Organism: Homo sapiens
Source: Enrichr library Sciplex Drug Perturbation Signatures 2025
Set type: genes differentially expressed after treatment with a drug or compound
Resource: https://jaspar.elixir.no/

Up-regulated or higher (500):
ELAVL1, STAU1, FBXO34, RPS28, EPS15L1, WWOX, XRN2, TMEM165, IDH3B, CASK, ERC1, MAP2K4, EVL, CCAR1, MPZL1, SNRNP70, MAPRE2, SCAI, PIP4K2A, LATS1, MACROD2, DYRK1A, ATP11C, SPTBN1, PDZRN3,
PHF3, ZMYM4, MTDH, ANKRD11, GNAQ, SLC17A5, VMP1, RAD17, LUZP1, ACTG1, SSBP2, TGM2, BPTF, EPB41L2, WAC, SLC2A13, VPS37B, RAB28, ERBIN, PACS1, ANKS1A, ARHGAP42, PPP6R3, RSRP1, BRIP1,
MMAB, NF1, SIK2, ARL15, TAB2, TPX2, PRKRIP1, ATP9B, EIF3B, ZCCHC7, TRPM7, MYO9B, MYOF, ANKRD17, EPB41, LRSAM1, LRP1B, RAP1B, ABCA7, SYNRG, YWHAE, FGF13, AZIN1, EIF4B, SAFB,
SERPINA2, KIF1B, TET2, ACBD6, ACTN4, HS3ST3A1, UBE4B, RC3H1, SPATS2, ABL2, RARS2, CMC4, GDAP2, ZBTB38, RPF2, TRMU, ZFPM2, RAB2A, USP9X, UBXN4, RAB7A, CNKSR3, LASP1, IQCB1, SLC39A11,
EZH1, DDX6, PSPC1, NPLOC4, XPO6, ZNF440, DDX50, SNRPB, PIF1, LGALS8, EHBP1, SMG1, SLC38A2, RPLP0, GCN1, CTSD, OXCT1, PDE1A, KIAA0319L, RIOK1, N4BP2L2, ZMIZ1, HELZ, ATL2, NARS2,
RBBP6, BMP2K, USP8, EHD2, APPBP2, DDX42, RICTOR, GPC6, USP20, EPC1, MTCL2, PTBP1, ZFYVE28, KDM5B, HDAC4, AGAP1, ADAMTS19, CLASRP, MCM3AP, PRKCA, AFG2A, XPO4, LDAF1, IMMP1L, ACLY,
STON2, ALDH3A1, NUP153, SLC3A2, KCNQ5, ALDH1A1, TSC22D1, AFF4, NDC80, LRIF1, AIG1, HAT1, GNGT1, GALNT2, ARHGAP5, ERC2, PDE3B, ESF1, SPIRE1, TALDO1, IDE, SLMAP, HSPA4, MAST2, NCOA3,
ANAPC7, ASCC1, GPATCH2L, ATL3, EEIG1, AAK1, PDLIM7, BCAP29, CSDE1, CSNK1A1, NUP160, PSMD5, CNTNAP2, VPS13A, MAML2, MACO1, WDR37, KRT18, KRIT1, CPNE7, KSR1, GMEB1, PAN3, TMEM41B, RABGAP1,
SOS1, SND1, ERBB4, ELL, NACC2, CYRIB, LRP6, ZNF609, STAU2, GNB1, RPS3, DMWD, ANKIB1, EIF2B3, SRSF11, PHTF2, CCT5, CAND1, TIAM2, ARHGEF3, HMBS, PPP1R12B, DCP2, SMARCC1, RPL27,
ADIPOR2, RAB27A, CPPED1, SEC24A, HBP1, XPR1, UBE2D2, MELK, COA1, AGK, PATJ, NRCAM, ODR4, LRRC41, SORT1, DCAF6, RAB22A, E2F3, TUT4, FUBP1, XPO5, GSK3B, NR6A1, RBFOX2, SERTAD2,
SAP130, RHPN2, RBBP8, GATA3, KAZN, TAF11, CREB3L2, THRB, CLN8, XRCC1, ETF1, UHMK1, BCAS3, NFRKB, RPS21, PRRC2B, PDS5A, RERE, TGFB1, CRTC3, MRTO4, CDC42BPA, RALA, ZZZ3, PUS7,
RPS7, COG5, MAPK9, AHCYL2, MANBA, HERC4, PIK3CB, MYB, MAN1A1, FAM13A, SRPK2, TEAD1, PFN1, QKI, IWS1, CDK17, RPRD2, TUBA1B, RIOK3, KIAA1958, PBRM1, USP32, UBE2G1, EXOC6B, ATG7,
SEPTIN6, SETD2, SLC19A1, LRCH3, BTRC, SMAD5, TMC6, FBXW7, MAP4, CLEC16A, CCSER2, BICD1, MBTD1, POLA2, PIEZO1, PARD3, LARP4, TRPC4AP, PKM, CLTCL1, TMEM41A, NFAT5, FLNA, ZNF292, CCDC138,
WWP2, LLGL2, RHOQ, EIF4G3, CORO1C, TAOK3, ARRB1, SCMH1, OGDH, KMT2C, TMED2, ADGRV1, VPS13B, LARGE1, GPR107, GRAMD1A, AGAP3, KIF13A, DCAF12, CAPZB, MOSMO, BCR, NGLY1, UBE2E1, FNBP4,
NBAS, UBE2H, RDX, MARK3, CST3, NES, MEF2A, SCN9A, SP3, SOX6, FXYD5, NFX1, CASP2, TTLL7, SNX29, TET1, PTPN7, F2R, TBXA2R, ARFIP2, DEAF1, DDX46, GTPBP4, HACD3, PLEKHH2,
C1QBP, APOLD1, ZC3H15, ADGRB3, FURIN, KANSL1, RNF149, KIF13B, EXOC2, PTBP3, FAM222B, NCOA1, COG4, USP34, ZBTB35, TXNRD2, VDAC2, MANF, SIMC1, PALS1, NKTR, MBOAT7, GDE1, CUX1, RCOR1,
JUP, KPNA6, GDNF, BRWD1, TFDP2, MYH10, ATP6V1C1, RPS6, FBXO42, PDE4B, KRT19, GNPDA1, SCUBE2, UBA52, PHYKPL, PPP1R12A, STK38, SLC33A1, DRC8, GALNT5, GLB1, NFIA, SAR1B, USP15, HIP1,
TXLNA, MAP4K3, ENTPD4, NFE2L2, FOXP1, CRADD, PTRH2, LSM8, RAI14, PTPN11, SAE1, EZR, ZFAND3, UBR2, SRGN, KDM7A, DYM, ESR1, RAB40C, MAPKAP1, PHLPP1, SHLD2, USP45, CHST11, MAP3K7,
LIN28B, INTS7, GAPVD1, MARCHF7, YWHAB, TTC27, KHDRBS1, DEK, WT1, PDXDC1, TEC, HMBOX1, REV3L, FOXK2, WWP1, SLC25A46, ARID4B, SIK3, SQSTM1, TOP2A, TRIM33, CDH12, IL6ST, SCYL1, QSER1,
KARS1, MICU1, IGF1R, LPGAT1, TJP1, NCOA6, RAD9A, HS2ST1, BLTP3B, RPL32, CLTC, SLC22A23, MARK2, RPS14, SCAMP4, DHX9, NUMB, RCC1, PDE4D, PIGU, TMOD1, COX6C, RFX3, LMAN1, SCAF11

Down-regulated or lower (500):
ABCB8, ABCC4, ABCC5, ABHD18, ACO2, ACSL4, ACTR3B, ADAM17, ADAR, ADGRE2, ADSS2, AFDN, AGPAT5, AK1, AKAP11, ALDH1A2, AMMECR1, ANK1, ANLN, ANP32B, AOPEP, AP2B1, ARHGAP11A, ARHGAP15, ARHGAP18,
ARHGAP25, ARHGAP6, ASAP1, ASPM, ATAD2, ATP1B3, ATP5F1B, BCL2L1, BCOR, BDP1, BICRAL, BIN3, BLTP2, BLVRB, BRD4, BUB1, CA8, CALN1, CALR, CALU, CANX, CAPN2, CATSPER2, CAVIN1, CBR4,
CCDC12, CCDC91, CCND3, CCT8, CDC45, CDC7, CDCA2, CDCA8, CDIN1, CDK13, CDK6, CDKAL1, CENPE, CENPF, CENPP, CEP350, CERS6, CFAP20DC, CHCHD3, CHD3, CHD8, CLASP1, CLCN3, CLSPN, CNIH1,
CNST, COMMD10, COPA, CPED1, CR1L, CREBBP, CRKL, CRPPA, CSE1L, CSNK1G2, CSTF3, CSTPP1, CTNNA1, CTSC, CUL1, CYB5B, DAPK1, DARS1, DBF4, DBN1, DCAF10, DCAF7, DCHS2, DDIT4, DDX17,
DDX5, DDX56, DENND1A, DGCR8, DHCR24, DHX29, DNAH14, DNAJC1, DNAJC7, DNM1, DPP8, DTNBP1, DYNC1H1, DYNC1LI1, ECE1, EGFL7, EGLN1, EIF2S3, EIF4G1, EIF5B, ELOVL6, ENKUR, ENO1, ENOSF1, ENPP3,
EPRS1, EPS15, ERGIC1, ERI1, ETV6, EVI5, FAF1, FAM171A1, FAM193A, FAM20B, FASTKD1, FDFT1, FDPS, FGGY, FYB1, GAB2, GABRG3, GALNT1, GANAB, GART, GATA1, GATA2, GATAD1, GATAD2B, GBE1,
GCFC2, GDA, GEN1, GLG1, GLYR1, GMDS, GNPAT, GON4L, GPBP1L1, GRSF1, GSTP1, GTF2I, H2AC6, H2BC8, HADHA, HBG1, HBG2, HBZ, HECTD4, HERC2, HIC2, HIPK2, HLCS, HMGA1, HMGCR,
HMGCS1, HNRNPF, HNRNPH1, HNRNPU, HOMER1, HPCAL1, HPRT1, HSP90AA1, HSP90AB1, HSP90B1, HSPA5, HSPA8, HYOU1, IARS1, IARS2, IGF2BP2, IGF2BP3, ILF3, IMMP2L, IPO5, ITGB3BP, JARID2, JMJD1C, KATNBL1, KCNK5,
KDM4C, KHSRP, KIDINS220, KIF2C, KLHL22, KLHL23, KMT2A, LARP1, LARS2, LDHA, LDHB, LDLR, LETM1, LIMK1, LIN9, LMBR1, LPIN1, LRP12, LSM14A, LTBP4, LUC7L3, LYPLA1, MACF1, MAN1A2, MAP1B,
MAP2K1, MARCHF3, MARCHF6, MCM4, MCM7, MED13L, MED15, MEIS2, METTL8, MFN1, MFSD12, MGA, MGAT5, MIB1, MICAL3, MKI67, MLEC, MLLT10, MOB1B, MPHOSPH10, MPHOSPH9, MRPS18B, MRPS27, MRRF, MSI2,
MSN, MTG2, MTHFD1L, MTPN, MTR, MTX2, MYO19, MYO1D, MYO3B, NABP1, NAE1, NCALD, NCAPG2, NDE1, NDUFS4, NEB, NEK7, NLN, NMU, NOL10, NOL9, NPM1, NR3C1, NSRP1, NT5DC1,
NUFIP2, NUP155, NUP188, NUP214, OPA3, OSBP, OSBPL9, OXR1, P4HA1, PABPC1, PAICS, PARK7, PCDH9, PCSK6, PDCD11, PDSS1, PDZD8, PFKFB3, PHACTR2, PHC3, PHF20, PHKB, PITPNB, PKIB, PLCL1,
PLEC, PLEKHB2, PLIN4, POM121C, PPIB, PPIG, PPM1G, PPP1R9B, PPP2R5C, PPP2R5E, PRKCB, PRKD2, PRPF38B, PRPF40A, PRRC2C, PTER, PTK2B, PTP4A2, PTPN2, PUM1, QRICH1, R3HDM2, RAB10, RAB11A, RAB31,
RABGAP1L, RABGEF1, RAD18, RAD23A, RANBP10, RAP1GDS1, RASA2, RBM15, RBM3, RESF1, RFX2, RHAG, RHCE, RHEB, RHOBTB3, RHOH, RIPOR3, RNF115, RNF217, RO60, RPL15, RPL22, RPL23, RPL26, RPL27A,
RPL28, RPL29, RPL34, RPL35, RPL5, RPL8, RPS20, RPS5, RPS8, RPSA, RSL24D1, RSRC1, RTF1, RTN3, RTN4, SAMSN1, SCAF4, SCD, SCFD2, SCLT1, SEC31A, SEMA3A, SEMA4B, SET, SETX,
SGMS1, SH2B3, SHTN1, SIPA1L1, SKAP2, SLC1A5, SLC20A2, SLC25A17, SLC25A37, SLC2A3, SLC35D4, SLC37A3, SLC38A1, SLC6A8, SLC7A11, SLTM, SMARCA2, SMARCA4, SMARCC2, SMC4, SMC5, SMCHD1, SPRED2, SPTA1, SPTLC2,
SQLE, SREBF1, SRRM1, SRRM2, SSB, SSBP3, SSR1, SSRP1, SSX2IP, ST6GAL1, STAT5B, STRN3, STT3B, SUPT6H, SYT10, TACC1, TAF1, TAF15, TANGO6, TASOR2, TBCE, TBCK, TBL1X, TET3, TGOLN2,
THADA, THEM4, THRAP3, TLE5, TLN1, TMEM116, TMEM123, TMEM135, TMEM209, TMEM50B, TMX2, TNFAIP8, TNKS, TNPO1, TNPO3, TOGARAM1, TOM1L1, TOMM20, TOP3A, TPM3, TPR, TPST2, TRAPPC12, TRIM24, TRIM56,
TRIP11, TRRAP, TSPAN14, TTC28, TTF2, TUBB, TUG1, TULP4, TWSG1, TXNIP, TYW1, U2SURP, UBAP2, UBE3A, UBR4, UBR5, UBXN2A, UCK2, UPF2, UPF3A, UQCRH, USP48, USP54, VCL, VIM,
VKORC1L1, VOPP1, VPS13D, VTI1A, WARS1, WASF2, WDPCP, WDR45, XRCC2, XRCC5, YDJC, YES1, YME1L1, ZC3H18, ZC3HAV1, ZDHHC20, ZEB2, ZKSCAN1, ZNF121, ZNF451, ZNF518A, ZNF566, ZNF638, ZNF83, ZSCAN5A

Gene list: K562 SRT2104 10NM 24H
